Organism: Homo sapiens
Source: Enrichr library LINCS L1000 Chem Pert
Set type: genes differentially expressed after treatment with a drug or compound
Resource: https://clue.io/

Up-regulated or higher (67):
- GALNT7 (polypeptide N-acetylgalactosaminyltransferase 7)
- ACAT1 (acetyl-CoA acetyltransferase 1)
- ADGRF5 (adhesion G protein-coupled receptor F5)
- HSD17B4 (hydroxysteroid 17-beta dehydrogenase 4)
- AMT (aminomethyltransferase)
- AKR1B1 (aldo-keto reductase family 1 member B)
- EPCAM (epithelial cell adhesion molecule)
- MYO1B (myosin IB)
- CYB5R3 (cytochrome b5 reductase 3)
- GHR (growth hormone receptor)
- EIF5A (eukaryotic translation initiation factor 5A)
- MT1M (metallothionein 1M)
- FOLR1 (folate receptor alpha)
- SERPINF1 (serpin family F member 1)
- GPX3 (glutathione peroxidase 3)
- CALR (calreticulin)
- CAV2 (caveolin 2)
- TNFSF10 (TNF superfamily member 10)
- PSPH (phosphoserine phosphatase)
- TNFAIP6 (TNF alpha induced protein 6)
- CDH1 (cadherin 1)
- ADD3 (adducin 3)
- MAGEA3 (MAGE family member A3)
- CAV1 (caveolin 1)
- SYNM (synemin)
- PRCP (prolylcarboxypeptidase)
- FOSB (FosB proto-oncogene, AP-1 transcription factor subunit)
- PCK1 (phosphoenolpyruvate carboxykinase 1)
- AKR1C2 (aldo-keto reductase family 1 member C2)
- ACSL3 (acyl-CoA synthetase long chain family member 3)
- STEAP1 (STEAP family member 1)
- CLGN (calmegin)
- SLC39A4 (solute carrier family 39 member 4)
- OAT (ornithine aminotransferase)
- NMU (neuromedin U)
- RCAN2 (regulator of calcineurin 2)
- CTTN (cortactin)
- SORD (sorbitol dehydrogenase)
- AKR1C1 (aldo-keto reductase family 1 member C1)
- ADIRF (adipogenesis regulatory factor)
- MXRA7 (matrix remodeling associated 7)
- RSRP1 (arginine and serine rich protein 1)
- ECM2 (extracellular matrix protein 2)
- CETN2 (centrin 2)
- CCL20 (C-C motif chemokine ligand 20)
- PRDX3 (peroxiredoxin 3)
- TGFA (transforming growth factor alpha)
- E2F2 (E2F transcription factor 2)
- NPY (neuropeptide Y)
- COL1A2 (collagen type I alpha 2 chain)
- TPD52 (tumor protein D52)
- CP (ceruloplasmin)
- MAP1B (microtubule associated protein 1B)
- CLEC3B (C-type lectin domain family 3 member B)
- OPHN1 (oligophrenin 1)
- TSPAN7 (tetraspanin 7)
- PLA2G2A (phospholipase A2 group IIA)
- SRPX (sushi repeat containing protein X-linked)
- ME1 (malic enzyme 1)
- SELENOW (selenoprotein W)
- KCTD12 (potassium channel tetramerization domain containing 12)
- CD36 (CD36 molecule (CD36 blood group))
- RUBCNL (rubicon like autophagy enhancer)
- TSPAN4 (tetraspanin 4)
- LAPTM4B (lysosomal protein transmembrane 4 beta)
- SAT1 (spermidine/spermine N1-acetyltransferase 1)
- CSTA (cystatin A)

Down-regulated or lower (119):
- ADO (2-aminoethanethiol dioxygenase)
- APPBP2 (amyloid beta precursor protein binding protein 2)
- ARID4B (AT-rich interaction domain 4B)
- ASF1A (anti-silencing function 1A histone chaperone)
- ATF3 (activating transcription factor 3)
- AURKA (aurora kinase A)
- AUTS2 (activator of transcription and developmental regulator AUTS2)
- BAG3 (BAG cochaperone 3)
- BAG5 (BAG cochaperone 5)
- BAMBI (BMP and activin membrane bound inhibitor)
- BCL6 (BCL6 transcription repressor)
- BCOR (BCL6 corepressor)
- BEX1 (brain expressed X-linked 1)
- BHLHE40 (basic helix-loop-helix family member e40)
- CA12 (carbonic anhydrase 12)
- CADM1 (cell adhesion molecule 1)
- CCNF (cyclin F)
- CDC25A (cell division cycle 25A)
- CDC42EP4 (CDC42 effector protein 4)
- CDCA4 (cell division cycle associated 4)
- CDKN1B (cyclin dependent kinase inhibitor 1B)
- CDKN2A (cyclin dependent kinase inhibitor 2A)
- CEBPA (CCAAT enhancer binding protein alpha)
- CEBPB (CCAAT enhancer binding protein beta)
- CEBPZ (CCAAT enhancer binding protein zeta)
- CITED2 (Cbp/p300 interacting transactivator with ED-rich tail 2)
- CLP1 (cleavage factor polyribonucleotide kinase subunit 1)
- CLU (clusterin)
- DBF4 (DBF4-CDC7 kinase regulatory subunit)
- DDIT4 (DNA damage inducible transcript 4)
- DDX28 (DEAD-box helicase 28)
- DICER1 (dicer 1, ribonuclease III)
- DNAJB1 (DnaJ heat shock protein family (Hsp40) member B1)
- DUSP1 (dual specificity phosphatase 1)
- DUSP4 (dual specificity phosphatase 4)
- DYRK1A (dual specificity tyrosine phosphorylation regulated kinase 1A)
- EGR2 (early growth response 2)
- EIF5 (eukaryotic translation initiation factor 5)
- FASTKD5 (FASTK mitochondrial RNA regulator 5)
- FOXO3 (forkhead box O3)
- GABPB1 (GA binding protein transcription factor subunit beta 1)
- GATA3 (GATA binding protein 3)
- GPATCH8 (G-patch domain containing 8)
- GSPT2 (G1 to S phase transition 2)
- GSTM3 (glutathione S-transferase mu 3)
- GTF2B (general transcription factor IIB)
- GTF2E1 (general transcription factor IIE subunit 1)
- ID1 (inhibitor of DNA binding 1)
- ID2 (inhibitor of DNA binding 2)
- ID3 (inhibitor of DNA binding 3)
- IER2 (immediate early response 2)
- IER3 (immediate early response 3)
- IGL (immunoglobulin lambda locus)
- IL1R2 (interleukin 1 receptor type 2)
- ISG20L2 (interferon stimulated exonuclease gene 20 like 2)
- JADE2 (jade family PHD finger 2)
- JUNB (JunB proto-oncogene, AP-1 transcription factor subunit)
- KANK1 (KN motif and ankyrin repeat domains 1)
- KDM5B (lysine demethylase 5B)
- MAFF (MAF bZIP transcription factor F)
- MAT2A (methionine adenosyltransferase 2A)
- MCL1 (MCL1 apoptosis regulator, BCL2 family member)
- MED13 (mediator complex subunit 13)
- MTCL1 (microtubule crosslinking factor 1)
- MYC (MYC proto-oncogene, bHLH transcription factor)
- NEDD9 (neural precursor cell expressed, developmentally down-regulated 9)
- NET1 (neuroepithelial cell transforming 1)
- NFIL3 (nuclear factor, interleukin 3 regulated)
- NFKBIA (NFKB inhibitor alpha)
- NOP16 (NOP16 nucleolar protein)
- NOTCH2 (notch receptor 2)
- NR3C1 (nuclear receptor subfamily 3 group C member 1)
- NRIP1 (nuclear receptor interacting protein 1)
- NUP62 (nucleoporin 62)
- PFKFB3 (6-phosphofructo-2-kinase/fructose-2,6-biphosphatase 3)
- PHLDA1 (pleckstrin homology like domain family A member 1)
- PIK3R1 (phosphoinositide-3-kinase regulatory subunit 1)
- POGK (pogo transposable element derived with KRAB domain)
- PRR15L (proline rich 15 like)
- QKI (QKI, KH domain containing RNA binding)
- QTRT2 (queuine tRNA-ribosyltransferase accessory subunit 2)
- RBM15 (RNA binding motif protein 15)
- RHOB (ras homolog family member B)
- RRS1 (regulator of ribosome synthesis 1)
- S100A8 (S100 calcium binding protein A8)
- SERTAD3 (SERTA domain containing 3)
- SGK1 (serum/glucocorticoid regulated kinase 1)
- SIK1 (salt inducible kinase 1)
- SLC24A3 (solute carrier family 24 member 3)
- SLC30A1 (solute carrier family 30 member 1)
- SMAD7 (SMAD family member 7)
- SOX4 (SRY-box transcription factor 4)
- SPINK1 (serine peptidase inhibitor Kazal type 1)
- SRGN (serglycin)
- STC2 (stanniocalcin 2)
- SUV39H1 (SUV39H1 histone lysine methyltransferase)
- TASOR2 (transcription activation suppressor family member 2)
- TBP (TATA-box binding protein)
- TBX3 (T-box transcription factor 3)
- TFAP2A (transcription factor AP-2 alpha)
- TFAP2C (transcription factor AP-2 gamma)
- TGIF1 (TGFB induced factor homeobox 1)
- TIPARP (TCDD inducible poly(ADP-ribose) polymerase)
- TLE1 (TLE family member 1, transcriptional corepressor)
- TLK2 (tousled like kinase 2)
- TRIM33 (tripartite motif containing 33)
- TRPS1 (transcriptional repressor GATA binding 1)
- TSKU (tsukushi, small leucine rich proteoglycan)
- TSPYL4 (TSPY like 4)
- UMPS (uridine monophosphate synthetase)
- USP1 (ubiquitin specific peptidase 1)
- WEE1 (WEE1 G2 checkpoint kinase)
- XBP1 (X-box binding protein 1)
- XIST (X inactive specific transcript)
- ZCCHC2 (zinc finger CCHC-type containing 2)
- ZFP36 (ZFP36 zinc finger CCCH-type)
- ZFP36L1 (ZFP36 like 1 zinc finger CCCH-type)
- ZFP36L2 (ZFP36 like 2 zinc finger CCCH-type)
- ZNF217 (zinc finger protein 217)

Gene list: LJP006 MCF7 3H-CGP-60474-10
